Gene list: aminoglutethimide-7421
Species: Homo sapiens
Database: Harmonizome dataset CMAP Signatures of Differentially Expressed Genes for Small Molecules
Set type: small molecule perturbation
Association: gene-small molecule associations by differential expression of gene following small molecule perturbation
Measurement: gene expression by microarray

Increased expression (100):
- ABI2 (abl interactor 2)
- AK2 (adenylate kinase 2)
- AKAP7 (A-kinase anchoring protein 7)
- AKT2 (AKT serine/threonine kinase 2)
- ALDH4A1 (aldehyde dehydrogenase 4 family member A1)
- APBB2 (amyloid beta precursor protein binding family B member 2)
- ARRB1 (arrestin beta 1)
- ASF1A (anti-silencing function 1A histone chaperone)
- ATP2A3 (ATPase sarcoplasmic/endoplasmic reticulum Ca2+ transporting 3)
- BCL11B (BCL11 transcription factor B)
- C10orf95 (chromosome 10 open reading frame 95)
- CDC14A (cell division cycle 14A)
- CEP72 (centrosomal protein 72)
- CFAP410 (cilia and flagella associated protein 410)
- CHKB (choline kinase beta)
- CHST7 (carbohydrate sulfotransferase 7)
- CLCN7 (Cl-/H+ antiporter 7)
- CLDN15 (claudin 15)
- CNGB3 (cyclic nucleotide gated channel subunit beta 3)
- COX6A2 (cytochrome c oxidase subunit 6A2)
- CREBZF (CREB/ATF bZIP transcription factor)
- CXCR4 (C-X-C motif chemokine receptor 4)
- CYP3A5 (cytochrome P450 family 3 subfamily A member 5)
- DOCK6 (dedicator of cytokinesis 6)
- DSTYK (dual serine/threonine and tyrosine protein kinase)
- DXO (decapping exoribonuclease)
- DZIP3 (DAZ interacting zinc finger protein 3)
- ETNK2 (ethanolamine kinase 2)
- F2R (coagulation factor II thrombin receptor)
- FANCA (FA complementation group A)
- FH (fumarate hydratase)
- FUT4 (fucosyltransferase 4)
- GIT2 (GIT ArfGAP 2)
- GNG3 (G protein subunit gamma 3)
- GPRC5D (G protein-coupled receptor class C group 5 member D)
- GRK2 (G protein-coupled receptor kinase 2)
- GSAP (gamma-secretase activating protein)
- HIPK3 (homeodomain interacting protein kinase 3)
- IFITM1 (interferon induced transmembrane protein 1)
- IKBKE (inhibitor of nuclear factor kappa B kinase subunit epsilon)
- IL15RA (interleukin 15 receptor subunit alpha)
- IL4R (interleukin 4 receptor)
- ING4 (inhibitor of growth family member 4)
- ITPKC (inositol-trisphosphate 3-kinase C)
- KAT2A (lysine acetyltransferase 2A)
- KDM6A (lysine demethylase 6A)
- KIF3C (kinesin family member 3C)
- LMNA (lamin A/C)
- LPAR4 (lysophosphatidic acid receptor 4)
- MAPK14 (mitogen-activated protein kinase 14)
- MPDZ (multiple PDZ domain crumbs cell polarity complex component)
- MYOF (myoferlin)
- NAAA (N-acylethanolamine acid amidase)
- NACA2 (nascent polypeptide associated complex subunit alpha 2)
- NDST1 (N-deacetylase and N-sulfotransferase 1)
- NF2 (NF2, moesin-ezrin-radixin like (MERLIN) tumor suppressor)
- NR4A1 (nuclear receptor subfamily 4 group A member 1)
- ORAI2 (ORAI calcium release-activated calcium modulator 2)
- PARP16 (poly(ADP-ribose) polymerase family member 16)
- PCDHB8 (protocadherin beta 8)
- PCNX1 (pecanex 1)
- PDGFB (platelet derived growth factor subunit B)
- PI4K2A (phosphatidylinositol 4-kinase type 2 alpha)
- PIK3R5 (phosphoinositide-3-kinase regulatory subunit 5)
- PLA2G6 (phospholipase A2 group VI)
- PLEKHB1 (pleckstrin homology domain containing B1)
- POLL (DNA polymerase lambda)
- PTPN11 (protein tyrosine phosphatase non-receptor type 11)
- QKI (QKI, KH domain containing RNA binding)
- RANBP3 (RAN binding protein 3)
- RASSF8 (Ras association domain family member 8)
- RBFOX2 (RNA binding fox-1 homolog 2)
- RELB (RELB proto-oncogene, NF-kB subunit)
- RXRB (retinoid X receptor beta)
- S100A8 (S100 calcium binding protein A8)
- SCN1B (sodium voltage-gated channel beta subunit 1)
- SMARCA4 (SWI/SNF related BAF chromatin remodeling complex subunit ATPase 4)
- SP1 (Sp1 transcription factor)
- SPTLC2 (serine palmitoyltransferase long chain base subunit 2)
- SRC (SRC proto-oncogene, non-receptor tyrosine kinase)
- STX7 (syntaxin 7)
- SYNGR1 (synaptogyrin 1)
- TBL1Y (transducin beta like 1 Y-linked)
- TBX6 (T-box transcription factor 6)
- TFPI (tissue factor pathway inhibitor)
- TLR5 (toll like receptor 5)
- TMEM212 (transmembrane protein 212)
- TMEM63A (transmembrane protein 63A)
- TOM1 (target of myb1 membrane trafficking protein)
- TOP3A (DNA topoisomerase III alpha)
- TRIB2 (tribbles pseudokinase 2)
- TXNRD2 (thioredoxin reductase 2)
- UBE3A (ubiquitin protein ligase E3A)
- UNC93B1 (unc-93B1 regulator of TLR signaling)
- YIF1B (Yip1 interacting factor homolog B, membrane trafficking protein)
- ZCCHC24 (zinc finger CCHC-type containing 24)
- ZFP69B (ZFP69 zinc finger protein B)
- ZNF141 (zinc finger protein 141)
- ZNF609 (zinc finger protein 609)
- ZNF747 (zinc finger protein 747)

Decreased expression (99):
- ZNF226 (zinc finger protein 226)
- WDR46 (WD repeat domain 46)
- ELOVL4 (ELOVL fatty acid elongase 4)
- ZNF180 (zinc finger protein 180)
- NEAT1 (nuclear paraspeckle assembly transcript 1)
- EVPL (envoplakin)
- FKBP10 (FKBP prolyl isomerase 10)
- PLCB3 (phospholipase C beta 3)
- STAG3L4 (STAG3 cohesin complex component like 4 (pseudogene))
- YJU2B (YJU2 splicing factor homolog B)
- VPS33A (VPS33A core subunit of CORVET and HOPS complexes)
- TESK1 (testis associated actin remodelling kinase 1)
- SCUBE2 (signal peptide, CUB domain and EGF like domain containing 2)
- RFTN1 (raftlin, lipid raft linker 1)
- PPOX (protoporphyrinogen oxidase)
- MATCAP2 (microtubule associated tyrosine carboxypeptidase 2)
- DAPP1 (dual adaptor of phosphotyrosine and 3-phosphoinositides 1)
- KIZ (kizuna centrosomal protein)
- TRPC4AP (transient receptor potential cation channel subfamily C member 4 associated protein)
- EAF2 (ELL associated factor 2)
- ENTPD7 (ectonucleoside triphosphate diphosphohydrolase 7)
- NRGN (neurogranin)
- E4F1 (E4F transcription factor 1)
- TPST1 (tyrosylprotein sulfotransferase 1)
- DTX4 (deltex E3 ubiquitin ligase 4)
- ZNF668 (zinc finger protein 668)
- TCTN1 (tectonic family member 1)
- CGREF1 (cell growth regulator with EF-hand domain 1)
- PTPRU (protein tyrosine phosphatase receptor type U)
- RNF121 (ring finger protein 121)
- ATP8B2 (ATPase phospholipid transporting 8B2)
- PP14571
- CLEC16A (C-type lectin domain containing 16A)
- UBXN8 (UBX domain protein 8)
- TRAF5 (TNF receptor associated factor 5)
- PGPEP1 (pyroglutamyl-peptidase I)
- HSD17B1 (hydroxysteroid 17-beta dehydrogenase 1)
- PLD3 (phospholipase D family member 3)
- SH2D4A (SH2 domain containing 4A)
- ASPSCR1 (ASPSCR1 tether for SLC2A4, UBX domain containing)
- CPSF7 (cleavage and polyadenylation specific factor 7)
- TRAF2 (TNF receptor associated factor 2)
- CKB (creatine kinase B)
- CCDC85C (coiled-coil domain containing 85C)
- ARHGEF16 (Rho guanine nucleotide exchange factor 16)
- ZMAT5 (zinc finger matrin-type 5)
- FOSL1 (FOS like 1, AP-1 transcription factor subunit)
- IMPDH1 (inosine monophosphate dehydrogenase 1)
- LAMA3 (laminin subunit alpha 3)
- ASH1L (ASH1 like histone lysine methyltransferase)
- LZTR1 (leucine zipper like post translational regulator 1)
- GRB7 (growth factor receptor bound protein 7)
- TUBA3C (tubulin alpha 3c)
- ARL15 (ARF like GTPase 15)
- CEP85 (centrosomal protein 85)
- RWDD2A (RWD domain containing 2A)
- FBRS (fibrosin)
- FAM53B (family with sequence similarity 53 member B)
- C3orf52 (chromosome 3 open reading frame 52)
- FPGS (folylpolyglutamate synthase)
- TMEM184B (transmembrane protein 184B)
- CUEDC1 (CUE domain containing 1)
- ITGA5 (integrin subunit alpha 5)
- SNIP1 (Smad nuclear interacting protein 1)
- PRMT7 (protein arginine methyltransferase 7)
- PIGH (phosphatidylinositol glycan anchor biosynthesis class H)
- TNRC6B (trinucleotide repeat containing adaptor 6B)
- ZNF8 (zinc finger protein 8)
- APOO (apolipoprotein O)
- MMP9 (matrix metallopeptidase 9)
- H2BC10 (H2B clustered histone 10)
- ZBED1 (zinc finger BED-type containing 1)
- ZNF586 (zinc finger protein 586)
- MINDY1 (MINDY lysine 48 deubiquitinase 1)
- MFSD12 (major facilitator superfamily domain containing 12)
- FKBP5 (FKBP prolyl isomerase 5)
- GTF2H2B (general transcription factor IIH subunit 2B (pseudogene))
- GAB2 (GRB2 associated binding protein 2)
- CIC (capicua transcriptional repressor)
- COBL (cordon-bleu WH2 repeat protein)
- TPCN1 (two pore segment channel 1)
- CROCCP2 (CROCC pseudogene 2)
- RPUSD2 (RNA pseudouridine synthase domain containing 2)
- LRIG1 (leucine rich repeats and immunoglobulin like domains 1)
- RAB11FIP5 (RAB11 family interacting protein 5)
- ANKZF1 (ankyrin repeat and zinc finger peptidyl tRNA hydrolase 1)
- MFHAS1 (multifunctional ROCO family signaling regulator 1)
- GCNT1 (glucosaminyl (N-acetyl) transferase 1)
- PUS7L (pseudouridine synthase 7 like)
- CCDC9 (coiled-coil domain containing 9)
- VPS11 (VPS11 core subunit of CORVET and HOPS complexes)
- PLEKHG6 (pleckstrin homology and RhoGEF domain containing G6)
- SGK1 (serum/glucocorticoid regulated kinase 1)
- AUH (AU RNA binding methylglutaconyl-CoA hydratase)
- CLSPN (claspin)
- METTL25B (methyltransferase like 25B)
- TFAP4 (transcription factor AP-4)
- RNF126P1 (ring finger protein 126 pseudogene 1)
- NOTCH1 (notch receptor 1)
